Set: CELSR3 knockdown 96h HT29
Species: Homo sapiens
Database: Enrichr library L1000 Kinase and GPCR Perturbations
Set type: genes differentially expressed after knockdown, knockout, mutation or overexpression of the named gene
Resource: https://clue.io/

Up-regulated or higher (300):
ABCB9, ABCF3, ABHD18, ACSL6, ADARB2, ADRB2, AHDC1, AIP, AIRE, AKIRIN1, AKR1C2, APC2, ARMH3, ASMTL, ATP13A2, ATRX, ATXN2, BAD, BAHCC1, BAIAP2, BMP8A, BRD8, BRF2, C22orf46P, C2CD2,
CACNA1B, CADM3, CADM4, CAPN10, CARF, CBR4, CCDC57, CCDC69, CCDC85B, CCDC88C, CCNK, CCT7, CD244, CDK7, CFAP410, CGRRF1, CLCF1, CLN8, CNDP2, COMMD4, COPZ2, COX6A1, CPPED1, CSH2, CSNK1A1,
CTNNA3, CTPS1, CTSL, CYB561, CYB561D2, CYBC1, CYLD, CYP2C18, DAPP1, DBP, DKFZP434A062, DLGAP2, DLST, DNAAF8, DNASE1, DNM1, DNM2, DTNB, DUS4L, DYRK3, E2F2, EDEM2, EDN2, EEF1AKMT2, EGFR,
EIF4EBP1, ELF3, ELN, ELOA, EMC9, EML3, ENTPD4, EPB41L2, ERBB3, ETV2, EXOSC2, FAM50B, FARSA, FBN1, FGF8, FKBP14, FN3K, FOXH1, FSCN3, GABRR2, GATD3, GEMIN4, GMPPA, GNB5, GNL2,
GP6, GPATCH1, GPR107, GPR52, GPX1, GRPEL1, GTF2E1, H2AC18, H2AC8, H3-4, HCG4, HDAC11, HECA, HEMK1, HERC1, HIVEP2, HLA-DRB6, HMGB3P1, HNF1A, HOOK1, HS3ST3B1, HSPA9, HTR4, HTR6, IFT38,
IL17RC, INHBA, IRF5, IRGC, IRX5, ITCH, ITPA, JAM3, KCNG2, KCNQ3, KDM5A, KIF21B, KLHL26, KMT2D, KRABD4, KRT7, LAMC2, LENEP, LINC01963, LMX1B, LOC100131532, LOC100506162, LOC100506935, LOC79999, LPAL2,
LSM12, LTBP4, LZTS3, MAGEA5P, MAP2K3, MCCC1, MCF2L-AS1, MCTP2, MPP1, MROH7, MRPL17, MRPS12, MRPS18B, MUC13, MUC7, MYCBP, MYO1C, NCALD, NECTIN2, NFIC, NFKBIB, NFS1, NMT1, NOC4L, NPHS1,
NTRK2, NUP88, OPA3, OR7C2, OSBP, PABPN1, PAX7, PAX9, PDE6A, PDE6G, PDLIM3, PDLIM4, PIGR, PLA2G6, PLEKHA2, PML, POMGNT1, POMT2, POU3F3, PPIL6, PRDM8, PRKCSH, PRRC2A, PSMC4, PSMD8,
PTGER1, PTPN2, PYY2, RALA, RALBP1, RANBP10, RAP1GAP, RASGRP2, RBM3, RBM4, RBM42, RBMS3, RBMX2, RCAN3, RECQL, RELB, RESF1, RFX2, RGS14, RIN1, RNASEH2A, RNASEH2B, RNF121, RNF24, RPL13P5,
RPL23A, RPLP1, RPS13, RPS20, RPS27, RPS4X, RPS8, RXYLT1, S1PR2, SARAF, SCARB1, SCN10A, SDHAF1, SEC31A, SETD2, SFI1, SHH, SHMT1, SIPA1, SIRPB1, SIRPG, SLC24A2, SLC2A4, SLC35B1, SLC35F2,
SLC6A13, SMCP, SMOX, SNUPN, SPMAP2, SPPL2B, SRC, STAMBP, STC2, STXBP2, TAPT1, TCL6, TENM4, TFEB, TLE6, TNK1, TNP1, TOMM20, TPCN1, TPT1, TRAF2, TRAF3IP3, TRIM28, TSKS, TSLIG2,
TSPAN32, TULP2, UBOX5, UBQLN3, ULK4, USE1, USP34, USP8, USPL1, VGLL4, VIL1, WBP1L, WDR4, XCR1, YIPF2, YJU2B, YWHAE, ZBTB32, ZBTB7A, ZMAT4, ZNF510, ZNF639, ZNF821, ZXDB, ZZEF1

Down-regulated or lower (300):
ABCA11P, ADAM17, ADAM18, ADAMTS7, ADARB1, ADCY10, ADGB, ADGRF5, AFM, AMOT, ANKS1B, AP4E1, APPBP2, ASF1A, ASMT, ATXN10, AZGP1P1, B3GALT1, BAZ2B, BMP2K, BPNT1, BRWD1, BTRC, C14ORF56, CALCR,
CAMTA1, CAPN2, CARM1, CASQ1, CCDC82, CD248, CD44, CD7, CDC37L1, CDC42, CDC45, CDC6, CDH20, CEBPZ, CEP162, CFAP74, CFL1, CHD9, CHMP4A, CHRNB3, CLCN4, CLSTN1, COQ10B, CPA4, CPLX2,
CPN2, CSNK1G1, CSTPP1, CUL5, CUZD1, CYLC1, CYP1A2, CYP2A13, DCT, DDR1-DT, DDX3X, DELEC1, DIAPH2-AS1, DMD, DNAH2, DNAI2, DNAJC8, DRC3, DRD3, DUSP8, DUX4L8, ELOVL6, EPHA3, ERC2-IT1, FASTKD2,
FIRRM, FLT4, FOSL1, GABRA3, GABRG3, GAP43, GART, GEMIN8, GGA1, GGA2, GH2, GNAS, GOLGA6A, GREB1, GRK4, GSTA3, GTPBP10, GYPE, H1-10, H3C7, HEXA-AS1, HIF3A, HLA-DRA, HLA-DRB1, HOXB3,
HSPA8, HTT, HYDIN, IFNA10, IFT57, IGHA1, IL26, IMPG1, INPP5D, INS, INSL6, IQCH, IQCK, ITGB1, JAG2, JAK3, JCAD, KCNJ1, KCNK15, KIF2A, KIR2DL2, KIR2DL5A, KIR2DS1, KIR2DS2, KIR3DL3,
KRT36, KRT81, KRT83, KRTAP4-7, KRTAP9-9, L3MBTL1, LATS1, LCOR, LOC100130331, LOC100131298, LOC57399, LRP4, LTB4R2, MADCAM1, MAGEB4, MAPT, MCF2, METTL25B, MIS12, MRPL20, MRS2, MSH4, MTNR1A, MTOR, MYO3A,
MYO5A, NAALADL1, NAG18, NAGA, NCAPH, NDUFAF5, NECAP1, NEK2, NHERF2, NPAP1, NPAS1, NPPA, NPY2R, NRP1, NSD2, NTN1, NUP160, NUP50, OR2B2, OR2B6, OR3A2, OTULINL, PAFAH1B1, PAH, PANK2,
PAX3, PAX6, PCDH11X, PCDHGA11, PCDHGA3, PCDHGB6, PCLO, PDE3A, PMF1, PNLIPRP1, POGZ, POLR3F, POPDC2, POU2F3, PPFIA3, PPIAL4A, PPM1E, PPP1R2C, PPP2R5A, PPP5C, PREX2, PRMT2, PRO2012, PRP4K, PSMD5,
PTGDR, PUM3, PVT1, PYGO1, RAB7A, RAB9BP1, RABEP1, RAD21L1, RASGRF1, RB1, RBL1, RBM12, RBM12B-AS1, REG1CP, RELN, RFXAP, RHOBTB1, RIF1, RNF17, RNF187, RNGTT, ROBO4, ROS1, RPIA, RPRD1A,
RRH, RRP15, RRP1B, SCARF1, SERP1, SETD4, SH3BGRL, SH3BP2, SIX5, SLC24A1, SLC25A30, SLC38A4, SLC4A10, SLC4A5, SLC75A1, SLCO2A1, SMIM2, SPATA31F2P, SPIN1, SPTLC3, SRD5A2, SRD5A3, SRPRA, ST20, STAB1,
STARD3, SUMO1, TAL1, TAS2R4, TAS2R7, TDRD1, TGM4, THAP10, THRAP3, TIA1, TINF2, TLE1, TLL1, TLX2, TMEM50A, TMPO, TONSL, TOX4, TPK1, TREX2, TRMT9B, TRPC5, TRPM1, TSBP1, TSHZ2,
TSPAN2, UBA5, UBTF, UMOD, UMPS, UNC93A, VARS1, VHL, VIP, VPS13D, VPS26C, VPS45, WDR19, YEATS4, ZCCHC2, ZFP37, ZFPL1, ZNF157, ZNF225, ZNF355P, ZNF365, ZNF41, ZNF442, ZNF682, ZNF711
